BRD-A39996500_radicicol_BT20_24_h_1.11_um
Homo sapiens, Harmonizome dataset LINCS L1000 CMAP Signatures of Differentially Expressed Genes for Small Molecules

Set type: small molecule perturbation
Association: gene-small molecule associations by differential expression of gene following small molecule perturbation
Measurement: gene expression by L1000 assay

Increased expression (147):
1060P11.3, ABHD4, ACSL1, ADD3, ADGRG2, ADRB2, AKAP8L, AKR1B10, AKR1C1, AKR1C2, AKR1C3, ALDH3A2, ARMCX1, ATF5, ATP1B1, AURKA, AUTS2, B3GNT1, BAG3, BANK1, BEX1, BLNK, BRD2, C1orf54, C1QA,
C1QB, CA12, CBR3, CDK19, CHI3L1, CHN1, CLIC2, CLU, COL1A2, COL3A1, COL6A3, CPE, CRYAB, CST3, CTSL, CXCL13, CXCL9, CYP4F3, DDX10, DEFB1, DENND1B, DLK1, DNAJA1, DNAJB1, DNTTIP2,
EGF, ENPP2, ENPP4, EPCAM, EPHX1, FAM162A, FAM20B, FASTKD5, FGF13, FOLR1, FTH1, GABARAPL1, GALC, GCLC, GDF15, GHITM, GLUL, GOLGA7, GPC3, GPM6B, GPNMB, GPR37, GPX2, GPX3, GPX7,
H2AC6, H2BC12, H2BC4, H2BC5, HSD11B1, HSD17B6, HSPA8, HSPB8, HSPH1, IDS, IL1RN, JMJD6, KAT6A, KDM3A, KLHDC10, MBP, MFAP3L, MME, MXRA7, NAP1L2, NMT1, NPTX2, NRIP3, NT5DC2, P4HA1,
PDZD8, PER2, PLIN2, PLK1, PLOD2, PLPP3, PNMA8A, PTGDS, PTN, PTPRN2, RAPGEF2, RYBP, S100A8, SCGB1D2, SCGB2A1, SCGB2A2, SELENOP, SERPINA5, SERPINI1, SH3BP5, SIK1, SLC2A1, SLC2A10, SLC6A14, SLC7A11,
SLIT2, SMAD3, SPARCL1, STK17A, STK39, TARP, THUMPD1, TIMP3, TMCO1, TMEM45A, TOB1, TOMM70, TRAK2, TUFT1, TWIST1, UCHL1, UFM1, UGDH, USP14, VCAM1, XIST, ZNF331

Decreased expression (144):
- FLNA (filamin A)
- PPARG (peroxisome proliferator activated receptor gamma)
- AGR2 (anterior gradient 2, protein disulphide isomerase family member)
- ISG15 (ISG15 ubiquitin like modifier)
- IER3 (immediate early response 3)
- DPYSL3 (dihydropyrimidinase like 3)
- MAGEA6 (MAGE family member A6)
- PALLD (palladin, cytoskeletal associated protein)
- GSN (gelsolin)
- ITGB4 (integrin subunit beta 4)
- ITGA6 (integrin subunit alpha 6)
- VCAN (versican)
- JUN (Jun proto-oncogene, AP-1 transcription factor subunit)
- AREG (amphiregulin)
- CAD (carbamoyl-phosphate synthetase 2, aspartate transcarbamylase, and dihydroorotase)
- OAS3 (2'-5'-oligoadenylate synthetase 3)
- SERPINE2 (serpin family E member 2)
- DUSP1 (dual specificity phosphatase 1)
- NFIB (nuclear factor I B)
- SVIL (supervillin)
- LGALS3 (galectin 3)
- TPM1 (tropomyosin 1)
- RAB31 (RAB31, member RAS oncogene family)
- TPM2 (tropomyosin 2)
- CHGB (chromogranin B)
- SERPINB6 (serpin family B member 6)
- HEG1 (heart development protein with EGF like domains 1)
- S100A11 (S100 calcium binding protein A11)
- ID3 (inhibitor of DNA binding 3)
- ETHE1 (ETHE1 persulfide dioxygenase)
- GALE (UDP-galactose-4-epimerase)
- ALDH1A3 (aldehyde dehydrogenase 1 family member A3)
- NES (nestin)
- CDK4 (cyclin dependent kinase 4)
- DMD (dystrophin)
- OAT (ornithine aminotransferase)
- MYH11 (myosin heavy chain 11)
- IGKC (immunoglobulin kappa constant)
- TIPARP (TCDD inducible poly(ADP-ribose) polymerase)
- SFRP4 (secreted frizzled related protein 4)
- PRIM1 (DNA primase subunit 1)
- ADGRG6 (adhesion G protein-coupled receptor G6)
- CCN1 (cellular communication network factor 1)
- JPT1 (Jupiter microtubule associated homolog 1)
- GADD45A (growth arrest and DNA damage inducible alpha)
- INHBA (inhibin subunit beta A)
- IGHM (immunoglobulin heavy constant mu)
- NRIP1 (nuclear receptor interacting protein 1)
- MCM4 (minichromosome maintenance complex component 4)
- HDAC9 (histone deacetylase 9)
- PRKCD (protein kinase C delta)
- RFX5 (regulatory factor X5)
- MVP (major vault protein)
- TRIM2 (tripartite motif containing 2)
- PSIP1 (PC4 and SRSF1 interacting protein 1)
- KCTD12 (potassium channel tetramerization domain containing 12)
- KRT19 (keratin 19)
- CD36 (CD36 molecule (CD36 blood group))
- TARBP1 (tRNA guanosine 2 -O-methyltransferase TARBP1)
- ANXA3 (annexin A3)
- ID1 (inhibitor of DNA binding 1)
- DAAM1 (dishevelled associated activator of morphogenesis 1)
- SRSF1 (serine and arginine rich splicing factor 1)
- GATA3 (GATA binding protein 3)
- SERPINB1 (serpin family B member 1)
- MAFF (MAF bZIP transcription factor F)
- MYOF (myoferlin)
- CAVIN1 (caveolae associated protein 1)
- TM4SF1 (transmembrane 4 L six family member 1)
- DSP (desmoplakin)
- ACD (ACD shelterin complex subunit and telomerase recruitment factor)
- PLCB3 (phospholipase C beta 3)
- PLS3 (plastin 3)
- PSMB9 (proteasome 20S subunit beta 9)
- TAX1BP3 (Tax1 binding protein 3)
- IGFBP6 (insulin like growth factor binding protein 6)
- AEBP1 (AE binding protein 1)
- UNG (uracil DNA glycosylase)
- FAM30A (family with sequence similarity 30 member A)
- FABP4 (fatty acid binding protein 4)
- RBPMS (RNA binding protein, mRNA processing factor)
- DHFR (dihydrofolate reductase)
- TKTL1 (transketolase like 1)
- CCN2 (cellular communication network factor 2)
- HMOX1 (heme oxygenase 1)
- MBNL2 (muscleblind like splicing regulator 2)
- MSRA (methionine sulfoxide reductase A)
- PSPH (phosphoserine phosphatase)
- COL9A3 (collagen type IX alpha 3 chain)
- CYP1A1 (cytochrome P450 family 1 subfamily A member 1)
- MTUS1 (microtubule associated scaffold protein 1)
- FOXF2 (forkhead box F2)
- AMDHD2 (amidohydrolase domain containing 2)
- TUBB6 (tubulin beta 6 class V)
- CD200 (CD200 molecule)
- NRN1 (neuritin 1)
- PAFAH1B3 (platelet activating factor acetylhydrolase 1b catalytic subunit 3)
- ADGRG1 (adhesion G protein-coupled receptor G1)
- FXYD5 (FXYD domain containing ion transport regulator 5)
- MARCKSL1 (MARCKS like 1)
- MX1 (MX dynamin like GTPase 1)
- SERPINE1 (serpin family E member 1)
- FAM216A (family with sequence similarity 216 member A)
- MYC (MYC proto-oncogene, bHLH transcription factor)
- LTF (lactotransferrin)
- L1CAM (L1 cell adhesion molecule)
- MGP (matrix Gla protein)
- TOX3 (TOX high mobility group box family member 3)
- PRKAR2B (protein kinase cAMP-dependent type II regulatory subunit beta)
- NID1 (nidogen 1)
- CD24 (CD24 molecule)
- ITM2A (integral membrane protein 2A)
- OLFML2A (olfactomedin like 2A)
- CD9 (CD9 molecule)
- RHOB (ras homolog family member B)
- ZFPM2 (zinc finger protein, FOG family member 2)
- LPL (lipoprotein lipase)
- YWHAH (tyrosine 3-monooxygenase/tryptophan 5-monooxygenase activation protein eta)
- SLC5A6 (solute carrier family 5 member 6)
- PNP (purine nucleoside phosphorylase)
- PRSS2 (serine protease 2)
- TFPI2 (tissue factor pathway inhibitor 2)
- MAGEA3 (MAGE family member A3)
- PMEPA1 (prostate transmembrane protein, androgen induced 1)
- ACOT9 (acyl-CoA thioesterase 9)
- SRI (sorcin)
- GFOD1 (Gfo/Idh/MocA-like oxidoreductase domain containing 1)
- CDC45 (cell division cycle 45)
- ZEB2 (zinc finger E-box binding homeobox 2)
- MCM6 (minichromosome maintenance complex component 6)
- JUNB (JunB proto-oncogene, AP-1 transcription factor subunit)
- ACTN1 (actinin alpha 1)
- FHL2 (four and a half LIM domains 2)
- PIEZO1 (piezo type mechanosensitive ion channel component 1 (Er blood group))
- SNAI2 (snail family transcriptional repressor 2)
- LMCD1 (LIM and cysteine rich domains 1)
- CAPN1 (calpain 1)
- CEBPD (CCAAT enhancer binding protein delta)
- RRAS2 (RAS related 2)
- THBS1 (thrombospondin 1)
- EGFR (epidermal growth factor receptor)
- IKBKE (inhibitor of nuclear factor kappa B kinase subunit epsilon)
- TP53I3 (tumor protein p53 inducible protein 3)
- C3 (complement C3)
